Set: BRD-K28296557_Akt inhibitor IV_PC3_6.0_h_10.0_um
Species: Homo sapiens
Database: Harmonizome dataset LINCS L1000 CMAP Signatures of Differentially Expressed Genes for Small Molecules
Set type: small molecule perturbation
Association: gene-small molecule associations by differential expression of gene following small molecule perturbation
Measurement: gene expression by L1000 assay

Increased expression (123):
- PRKCI (protein kinase C iota)
- RGS16 (regulator of G protein signaling 16)
- BMP2 (bone morphogenetic protein 2)
- IER5 (immediate early response 5)
- RGS5 (regulator of G protein signaling 5)
- VEGFA (vascular endothelial growth factor A)
- GAS6 (growth arrest specific 6)
- KLF6 (KLF transcription factor 6)
- IFNAR1 (interferon alpha and beta receptor subunit 1)
- CRABP1 (cellular retinoic acid binding protein 1)
- XIST (X inactive specific transcript)
- NRG1 (neuregulin 1)
- SDC4 (syndecan 4)
- FOLR1 (folate receptor alpha)
- SELENBP1 (selenium binding protein 1)
- DNAJA3 (DnaJ heat shock protein family (Hsp40) member A3)
- NAT8 (N-acetyltransferase 8 (putative))
- EPAS1 (endothelial PAS domain protein 1)
- DAP (death associated protein)
- DAB2 (DAB adaptor protein 2)
- PTPRO (protein tyrosine phosphatase receptor type O)
- S100A8 (S100 calcium binding protein A8)
- H2BC4 (H2B clustered histone 4)
- CRABP2 (cellular retinoic acid binding protein 2)
- PDE4C (phosphodiesterase 4C)
- HMOX1 (heme oxygenase 1)
- TUBB2B (tubulin beta 2B class IIb)
- AREG (amphiregulin)
- GNA15 (G protein subunit alpha 15)
- CLIC5 (CLIC family member 5)
- EGFL6 (EGF like domain multiple 6)
- MT1E (metallothionein 1E)
- FILIP1L (filamin A interacting protein 1 like)
- TNFSF4 (TNF superfamily member 4)
- NOTCH1 (notch receptor 1)
- SNAI2 (snail family transcriptional repressor 2)
- ALOX5AP (arachidonate 5-lipoxygenase activating protein)
- RGS1 (regulator of G protein signaling 1)
- TWIST1 (twist family bHLH transcription factor 1)
- DDIT4 (DNA damage inducible transcript 4)
- H2AC6 (H2A clustered histone 6)
- RUBCNL (rubicon like autophagy enhancer)
- CCN2 (cellular communication network factor 2)
- CXCL2 (C-X-C motif chemokine ligand 2)
- GREM1 (gremlin 1, DAN family BMP antagonist)
- ADIRF (adipogenesis regulatory factor)
- SRGN (serglycin)
- CCNL1 (cyclin L1)
- MME (membrane metalloendopeptidase)
- IL32 (interleukin 32)
- CXCL3 (C-X-C motif chemokine ligand 3)
- SLC25A16 (solute carrier family 25 member 16)
- H1-2 (H1.2 linker histone, cluster member)
- ADGRF5 (adhesion G protein-coupled receptor F5)
- HERPUD1 (homocysteine inducible ER protein with ubiquitin like domain 1)
- KLHL9 (kelch like family member 9)
- BHLHE40 (basic helix-loop-helix family member e40)
- RNASE1 (ribonuclease A family member 1, pancreatic)
- CDKN1A (cyclin dependent kinase inhibitor 1A)
- PPP1R15A (protein phosphatase 1 regulatory subunit 15A)
- RGCC (regulator of cell cycle)
- SLC27A6 (solute carrier family 27 member 6)
- CHKB (choline kinase beta)
- WIPI1 (WD repeat domain, phosphoinositide interacting 1)
- ZC3H12A (zinc finger CCCH-type containing 12A)
- BBOX1 (gamma-butyrobetaine hydroxylase 1)
- CES2 (carboxylesterase 2)
- SGCE (sarcoglycan epsilon)
- NEAT1 (nuclear paraspeckle assembly transcript 1)
- LDOC1 (LDOC1 regulator of NFKB signaling)
- APBB2 (amyloid beta precursor protein binding family B member 2)
- GJA1 (gap junction protein alpha 1)
- IGHM (immunoglobulin heavy constant mu)
- MSLN (mesothelin)
- PCK2 (phosphoenolpyruvate carboxykinase 2, mitochondrial)
- AUTS2 (activator of transcription and developmental regulator AUTS2)
- PGGHG (protein-glucosylgalactosylhydroxylysine glucosidase)
- CHI3L1 (chitinase 3 like 1)
- PDPN (podoplanin)
- BGN (biglycan)
- SHB (SH2 domain containing adaptor protein B)
- DDC (dopa decarboxylase)
- ST6GALNAC5 (ST6 N-acetylgalactosaminide alpha-2,6-sialyltransferase 5)
- ZNF721 (zinc finger protein 721)
- PEG10 (paternally expressed 10)
- INSIG1 (insulin induced gene 1)
- KLF5 (KLF transcription factor 5)
- TRIB3 (tribbles pseudokinase 3)
- SYT1 (synaptotagmin 1)
- PPIB (peptidylprolyl isomerase B)
- 1060P11.3
- ATF3 (activating transcription factor 3)
- ZFP36 (ZFP36 zinc finger CCCH-type)
- PLXNB2 (plexin B2)
- PMAIP1 (phorbol-12-myristate-13-acetate-induced protein 1)
- IGL (immunoglobulin lambda locus)
- HSPA6 (heat shock protein family A (Hsp70) member 6)
- NFKBIA (NFKB inhibitor alpha)
- NPIPB3 (nuclear pore complex interacting protein family member B3)
- USP34 (ubiquitin specific peptidase 34)
- CYP4B1 (cytochrome P450 family 4 subfamily B member 1)
- EFNA1 (ephrin A1)
- MFAP5 (microfibril associated protein 5)
- TCF4 (transcription factor 4)
- SLC35E1 (solute carrier family 35 member E1)
- JCHAIN (joining chain of multimeric IgA and IgM)
- H2BC5 (H2B clustered histone 5)
- DKK3 (dickkopf Wnt signaling pathway inhibitor 3)
- FBN2 (fibrillin 2)
- CPA3 (carboxypeptidase A3)
- DIPK1A (divergent protein kinase domain 1A)
- SOCS2 (suppressor of cytokine signaling 2)
- ZNF91 (zinc finger protein 91)
- LMO3 (LIM domain only 3)
- STC1 (stanniocalcin 1)
- SQSTM1 (sequestosome 1)
- DCN (decorin)
- PRTN3 (proteinase 3)
- DEPP1 (DEPP autophagy regulator 1)
- CXCL10 (C-X-C motif chemokine ligand 10)
- BTG3 (BTG anti-proliferation factor 3)
- PAPSS2 (3'-phosphoadenosine 5'-phosphosulfate synthase 2)
- GUSBP3 (GUSB pseudogene 3)

Decreased expression (104):
LTF, CASP7, HOXA10, NPY, HACD2, SACS, RNMT, TNC, KIF2C, TSPAN8, NMI, UBE4A, G0S2, CYP1B1, KDM5D, LIPT1, CCNA2, IARS2, RRP1B, LCMT2, AURKA, PURA, PIK3R1, PPP1R1A, FOXC1,
CHSY1, ACACB, LOXL1, GAD1, ALDH1A3, TMPO, HAT1, CCNE2, GLIPR1, EIF1AY, PCTP, SORL1, TRAPPC4, HOXC6, ACSL1, SOAT1, DLAT, ALG6, SORD, BCLAF1, BMI1, STEAP1, RPS4Y1, BLMH, EGR3,
HOXC10, INPP5A, HLTF, PITRM1, NOTCH2, EED, CBR3, LIPA, WDR37, ALDH1A2, FLRT2, CDC123, CDC25A, FASTKD5, CCNF, TCN1, ECI2, DBF4, ADRB2, MFAP3, EXOSC4, LBR, HMGA2, DDX3Y, NR2F2,
ACACA, JARID2, COIL, VCAN, MAT2A, PNMA1, ENDOD1, DEGS1, CTR9, PTGES, S100A7, FAR2, HOXB7, VAPB, NAV3, USP14, RAD23B, FUT4, ZBTB18, KANK2, ANP32A, SEH1L, SERPINE2, AKAP7, SLC25A46,
TFB2M, KIF20A, TMX4, NAT1
